# GPR101 knockdown 96h MCF7

Organism: Homo sapiens
Source: Enrichr library L1000 Kinase and GPCR Perturbations
Set type: genes differentially expressed after knockdown, knockout, mutation or overexpression of the named gene
Resource: https://clue.io/

Up-regulated or higher (300):
ABHD18, ABLIM1, ABRAXAS2, ACKR2, ACTL7A, ADCYAP1R1, ADM2, AGRP, AMT, AP5S1, AP5Z1, APBA1, APOO, ARAP3, ARHGEF2, ARL4D, ARMH3, ARR3, ASCL3, ATP1B2, AXIN1, BCAN, BORCS8, BRD1, BTN2A1,
CA5B, CA8, CACNA1B, CADM1, CALML3, CAMK2A, CAPZA1, CASP9, CCDC30, CCT6A, CD38, CDH1, CDH12, CEACAM3, CEACAM4, CFAP74, CHD2, CHML, CHRM3, CLOCK, CMKLR1, CNR2, CNTN2, CPLANE2, CPT2,
CRHR2, CROCC, CST8, CTSV, CUL3, CYCS, CYP2C19, DAZAP1, DDX1, DMWD, DNAI1, DRD5, DSG3, DSTNP2, ECHDC3, EFNA5, EFR3B, EIF3I, ELL, ENDOU, EPB41L5, EPHA3, EPM2A, EPS15L1, FAM90A1,
FARP2, FBXO9, FEM1C, FLCN, FLJ22184, FOXJ1, FRG1, GABRB2, GAS8-AS1, GBX1, GCKR, GCN1, GH2, GPR75, GSTA3, H3C12, HAND1, HDAC11, HECW1, HERC1, HIRA, HNF1B, HPR, HPS1, HYDIN,
IFNA17, IFNA21, IFNA4, IFT122, IL22, IL25, IL5RA, INE1, INHBC, INTS3, IQGAP1, ITSN2, KCNJ1, KIR2DS3, KIR3DL1, KIR3DL3, KLHL28, KLHL35, KRT32, KRT38, KRT85, KSR1, LAG3, LAMA1, LCOR,
LIMK1, LIN28A, LINC00574, LOC100131510, LOC100131532, LOC100272228, LOC647070, LRRC40, LTN1, MAK, MAP2K5, MAPKAPK5-AS1, MATR3, MC5R, MDN1, METAP2, MGAT5, MGC2752, MIER2, MKLN1, MMP11, MNAT1, MPP3, MRPL24, MRPS18B,
MTNR1A, MTREX, MUS81, MYL10, MYO15A, MYOC, NAA11, NDOR1, NDST2, NDUFAB1, NEU3, NEUROG1, NOP14, NPAS2, NSD3, NTRK3, OR11A1, OR1E1, OR1G1, OR2C1, OR2H1, OR2S2, OR52A1, OR5I1, OR6A2,
OR7A5, OR7C1, OSBPL1A, OVOL1, P4HB, PAX4, PCDH11Y, PCDHGB5, PDE4C, PGK1, PI3, PIK3C2A, PKNOX2, PLEKHJ1, PLXNB2, POLR2J4, POLR3E, POM121L2, PPID, PPP6C, PRAMEF12, PRDM4, PRPF31, PRR14L, PRR34,
PRRC2A, PRY, PSG11, PSMC6, PTDSS2, RAB11FIP1, RASAL1, RECK, RFC1, RFPL3, RIOK3, RLBP1, RNF167, RNF185, RPA4, RPL13, RPL24, RPL9, RPS16, RPS2, RPS25, RPS3A, RRN3P1, RRP8, RYR2,
SAG, SCAND2P, SCCPDH, SCD5, SEMA3G, SEPTIN2, SGK1, SH2B2, SH2D1A, SHC3, SHPK, SHTN1, SIGLEC7, SLC24A2, SLC25A32, SLC29A3, SLC5A7, SLC66A3, SLC67A1-AS, SLC6A7, SLC9A1, SMAD5, SMG9, SNX29, SOX3,
SP4, SRGAP3, SSTR3, STX1A, SUGP1, SYF2, SYT12, SYT2, TAF4B, TAP2, TBL2, TCAF1, TESK2, TEX13B, TF, TGM5, TLX1, TMEM14B, TMEM209, TPD52, TRIM21, TUB, TULP2, UBE2H, UBR2,
UCHL5, UGGT2, ULK4, UNC5C, URB1, USP2, USP46, UTY, VEZT, WNT2B, WRN, WSCD2, ZBTB7A, ZC3H7A, ZC3H7B, ZCCHC4, ZCWPW1, ZIC3, ZIM2, ZNF134, ZNF217, ZNF223, ZNF280A, ZNF337, ZNF451

Down-regulated or lower (300):
ARHGAP24, GNGT1, MSH4, KDM4D, HOXA6, CAD, USP14, TECTA, ESF1, H4C2, PCBD1, MIF, DDX19A, LORICRIN, RRP1, GBF1, NECTIN1, LRRC75B, MCM4, PCDHB12, RNASEH2A, COX6B1, PMCHL1, KCNJ15, XPNPEP1,
ZBTB6, DPYS, RFPL1, PADI4, SMPD1, LGALS9, BRF2, PTH, NT5C, FZR1, SLC43A1, POU3F1, LBX1, CDC16, USH2A, SMC4, DCLRE1A, KPNA2, ZFP30, LARP4B, TONSL, CLCA3P, POU6F1, SMG5, ANTXR1,
KLHL36, EGFL6, CHPF, NDUFS3, TBKBP1, ARID4B, CCDC85B, OSGIN2, MEA1, ATP5PF, JMJD6, LARGE1, SSTR5, BRDT, PAPOLB, TTI2, IL12B, MTHFS, EEF1AKMT2, KNL1, OR3A1, TEDC2, ZNF12, SBSPON, HNRNPH1,
PCYT2, PPP3CB, PCDHGB6, ZBTB14, MTHFR, ABCB6, SIGLEC8, TACC3, AP4E1, TIMM23, ERCC1, TSBP1, MOS, KIF1C, CCDC15, AP5M1, CCDC144A, NCAPH2, ARMC7, UNC93A, NABP2, MLNR, TMEM109, EHMT2, RECQL5,
LOC399904, ERGIC3, RAVER2, CBARP, BORA, CRYBA1, SQSTM1, KIF14, PIK3C2G, SULT4A1, SOX1, SP3P, ASXL1, TGDS, ZNF234, NKX2-8, ZNF174, BDH1, LOC254896, SMARCAL1, GSC2, HHAT, UBE2A, ZNF674, FPGS,
PRPS1L1, ADGB, SLC37A4, MYL6B, NMRK2, NUDT6, PARD6A, NUFIP1, TROAP, LOC1720, PIK3R2, ADGRF1, LMO7, CPLX2, ICAM1, INSRR, ENOPH1, MBL1P, THAP10, SLC7A1, FLJ13224, LARS2, FBXW2, FGF7, PDX1,
RPS23, YY2, NSUN7, NAA80, GCM2, IFNA8, SENP5, MTSS1, KIN, NRBF2, PLPPR3, SLC2A11, SMURF2, H1-1, INHBB, NIN, GPR137, RBMXL2, SYCP1, CDKL5, NAGLU, ZNF254, LNPEP, IGH, DELEC1,
AANAT, FTL, FIRRM, TMOD2, DGKE, SUMO2, TEX30, TBX4, OGG1, IQCK, IRGC, SEMA3E, BTF3P11, NSMCE4A, DOC2B, SAP30L, HSPA4, FGF8, PDLIM7, CHD5, UTF1, SNTB2, MCOLN3, LRRC31, MEOX1,
DUS4L, LINC00837, NUS1P3, THNSL1, DHPS, TFAM, CATSPERZ, POU3F4, GNAT3, HEYL, LIME1, CCDC28B, LHX5, IFNA5, CABYR, GNL3LP1, PRDM9, SLC9A3, RPGRIP1L, MAPRE3, IL1RAPL1, MAP7D3, CYLC2, APC2, FABP2,
FAM135A, KCNQ4, MYL3, FSCN2, IL26, AP2B1, CFAP410, ZSCAN32, ATP1B4, IST1, PIWIL1, DMC1, TMEM258, DHFR, SPATA31C2, CERNA1, PNMA8A, P2RX3, KIF24, N4BP2L1, CES1P1, TSKS, SPACA9, FADS3, IL5,
MIA2, PAFAH1B2, LOC51145, DIAPH3, SPO11, DNAH17, CFAP43, PRND, VPS33B, SENP3, ZNF334, ZBTB7C, MYH14, KIR3DX1, DNAJC9, EXOC7, NRDE2, C1orf35, BRINP3, KCNJ13, CSTF2, PNMA2, AVL9, DKK2, KDELR3,
FHOD1, ONECUT1, SSR1, CCL16, PTGDR, GALK1, SLC22A2, ZNF142, MLYCD, H2AX, LPAL2, MIS18A, TUBB, VENTXP1, DSN1, SCN11A, CDH20, LMAN2, SYNRG, CADM4, TTTY2, GTF2A1, WDR76, RAI1, HEXA-AS1
